Gene set: GSE48812 3 V 6 SULFORAPHANE HUMAN
Species: Homo sapiens
Database: Enrichr library RummaGEO DrugPerturbations 2025
Study: GSE48812
Set type: genes differentially expressed after treatment with a drug or compound
Resource: https://rummageo.com/

Up-regulated or higher (1307):
AADAT, AARS1, ABAT, ABCA2, ABCA3, ABCA7, ABCB6, ABCC4, ABCD1, ABHD10, ABHD11, ABHD12, ABHD14A, ABHD2, ABHD4, ABI3, ACACA, ACACB, ACAD10, ACADS, ACADSB, ACADVL, ACAP3, ACER2, ACOX1,
ACOX2, ACP3, ACP4, ACSL1, ACTMAP, ACTRT3, ADAM29, ADAM7, ADAMTS20, ADCK2, ADGRD1, ADGRL1, ADM2, ADPRHL1, ADRA2A, AFF3, AGA, AGK, AGR2, AHSA1, AIDA, AIF1L, AKAP5, AKR1A1, AKTIP,
ALDH6A1, ALG6, ALG8, ALPK3, AMACR, ANAPC5, ANGPTL6, ANK1, ANK3, ANKH, ANKRD24, ANXA6, ANXA9, AOC2, AP1G1, AP3S2, APEH, APEX1, APOF, APOO, APPL2, AQP4, AREG, ARFGEF3, ARG2,
ARHGAP19, ARHGAP44, ARHGAP45, ARHGAP6, ARHGEF26, ARHGEF9, ARL6IP1, ARRB1, ARSD, ARSG, ASAH1, ASNS, ASS1, ATP10A, ATP11A, ATP1B1, ATP2C2, ATP5F1A, ATP5F1B, ATP6V0E2, ATPAF1, ATPSCKMT, ATXN7L3B, AURKA, AXIN2,
B3GALT6, B3GALT9, B4GALNT1, B4GALT3, BAIAP3, BAMBI, BARD1, BBS4, BCHE, BCL2L11, BCL6, BCL9, BCOR, BDH1, BEST1, BEX2, BHLHA15, BICRAL, BIN1, BIRC5, BKGD, BLTP3A, BMPR1B, BRD3, BRD8,
BSCL2, BTF3L4, BTNL9, BUB1, BUB1B, C11orf71, C12orf57, C16orf95, C1orf115, C1orf198, C20orf96, C3orf62, C4orf54, CAB39L, CABLES2, CACFD1, CACNA1H, CACNA2D2, CACYBP, CADPS2, CAMK1, CAMK2B, CAMKK1, CAPN5, CARD14,
CARMIL3, CASZ1, CBFA2T2, CBLN2, CBX2, CBX4, CBX6, CBX7, CBX8, CCDC106, CCDC117, CCDC121, CCDC134, CCDC136, CCDC138, CCDC149, CCDC154, CCDC78, CCDC85A, CCNB1, CCNB2, CCNF, CCNH, CCNI, CD320,
CDC25C, CDC7, CDCA2, CDCA3, CDCA8, CDH15, CDH26, CDK1, CDK19, CDK2AP2, CDK5RAP2, CDK5RAP3, CDKN1B, CDKN2C, CDYL2, CEBPA, CENPA, CENPL, CENPM, CENPN, CENPO, CENPU, CENPX, CERS4, CFAP263,
CFAP61, CFAP92, CHAF1B, CHD3, CHDH, CHPT1, CILK1, CIPC, CIRBP, CISD3, CKB, CKS2, CLCN3, CLCN4, CLDN4, CLDN8, CLDN9, CLEC11A, CLPB, CMBL, CMC2, CMTM4, CNDP2, CNNM2, CNNM3,
CNOT1, CNPY2, CNTNAP2, COBL, COL26A1, COL6A1, COL6A2, COLEC12, COLGALT2, COPS3, COQ7, COQ8A, CPE, CPLX1, CPNE2, CPNE7, CPNE9, CPT1A, CPT2, CRACD, CRAT, CREB3L4, CREBL2, CRELD1, CRISPLD2,
CRYL1, CRYM, CS, CSAD, CSAG1, CSKMT, CSMD1, CTBP1, CTNNA2, CTSF, CTSK, CXXC5, CYB561, CYB5A, CYB5D1, CYB5D2, CYB5R5, CYFIP2, CYP2R1, CYP39A1, CYREN, D2HGDH, DAGLA, DARS2, DBNDD1,
DCAF11, DCAF12, DCAF6, DCAF8, DCTN4, DCUN1D2, DCXR, DDAH1, DDC, DDO, DEAF1, DEFB132, DEGS1, DEPDC1, DEPTOR, DGKQ, DHFR, DHODH, DIDO1, DIO3, DIP2C, DKKL1, DNAAF8, DNAH1, DNAH8,
DNAJA1, DNAJC1, DNAJC22, DNASE2B, DNMT3B, DNMT3L, DOCK3, DOLPP1, DOP1B, DPP7, DRC4, DRC9, DSEL, DTWD2, DUSP16, DUSP28, DUSP8, DYNLL2, E2F1, EARS2, ECH1, ECHDC2, ECHS1, EEF1A2, EEIG2,
EEPD1, EFCAB12, EFCC1, EFNA1, EFNA5, EGF, EIF2AK3, EIF2S3, EIF4EBP2, ELF5, ELOVL5, ELOVL7, EME1, EMID1, EML1, ENDOD1, ENHO, ENOSF1, ENPP1, ENPP4, EPB41, EPB41L1, EPB41L4B, EPHA10, EPHA6,
EPHA7, EPHB3, EPHX1, EPHX2, EPN3, EPOR, EPPK1, ERBB3, ERGIC1, ERN1, ESCO2, ESPL1, ETFA, ETFDH, ETV1, EVL, EZH2, F12, F8, FA2H, FAF2, FAM111A, FAM120AOS, FAM120C, FAM162A,
FAM174B, FAM177A1, FAM219B, FAM227A, FAM229A, FAM234B, FAM43A, FAM53A, FAN1, FANCD2, FANCI, FARP2, FASTK, FAXDC2, FBF1, FBXL17, FBXO24, FBXO25, FBXO9, FCGBP, FCSK, FECH, FEN1, FGFR4, FGFRL1,
FLOT1, FLVCR1, FMC1-LUC7L2, FNDC10, FOCAD, FOLH1, FOXA1, FOXM1, FOXN4, FOXRED1, FOXRED2, FRY, FTCDNL1, FXR2, FYB2, FYRD1, FZD1, FZD4, GABARAP, GABRA3, GABRB3, GADD45G, GAGE13, GAGE2A, GAGE2E,
GAL3ST3, GAMT, GARS1, GATA2, GATD3, GBA2, GCAT, GCG, GCSH, GDF15, GDPGP1, GET1, GFPT2, GGCT, GHDC, GIMAP6, GLB1L2, GLDC, GLIPR2, GLTPD2, GLYAT, GLYATL2, GMPPB, GNG4, GNG7,
GNMT, GOLGA6C, GOLM1, GOLPH3L, GOSR1, GPAT4, GPD1L, GPNMB, GPR158, GPR63, GPRASP2, GPT, GRB10, GREB1, GREB1L, GRIN3A, GRK1, GSE1, GSTA2, GSTT1, GSTZ1, GTF2E1, GTF2H2, GTF2H2C, GTF3C6,
GTSE1, GUCD1, GUCY1A1, GUCY1A2, GUCY1B1, GULP1, H2AC6, H2AZ2, H2BC15, H2BC21, H3C7, HACD3, HADH, HAGHL, HAUS5, HCN2, HDHD2, HDHD3, HEPH, HERC3, HES6, HGD, HID1, HINT2, HINT3,
HIPK2, HJURP, HLA-DMB, HMCN2, HMG20B, HMGB2, HMGCS2, HMOX1, HNRNPF, HOGA1, HOMER2, HOOK2, HOXB13, HOXC12, HOXC13, HOXC6, HPN, HPR, HRNR, HSD17B4, HSD17B8, HSD3B7, HSP90AB1, HSPA12A, HSPA8,
HSPD1, HYKK, IBA57, ICA1, ID2, IDH1, IDH2, IFT122, IFT172, IFT27, IFT52, IGF2R, IGSF9B, IL17RB, IL18BP, IL1R1, IMPA2, IMPDH2, INPP5A, INPP5J, INSR, INTS3, IP6K2, IQCE, IQGAP2,
IQGAP3, IQSEC1, ISOC2, ISX, ITGA8, ITIH4, IVD, JADE1, KANSL1, KAT2A, KAZALD1, KBTBD7, KCND3, KCNG3, KCNMA1, KCNQ1, KCTD15, KDM6A, KDM6B, KHK, KIAA0513, KIAA1549, KIAA1958, KIF18B, KIF1A,
KIF20A, KIF22, KIF24, KIF2C, KIF4A, KIF5C, KLHL1, KLHL12, KLHL23, KLHL35, KLK4, KMT5A, KNSTRN, KPNA2, KRTCAP3, L3MBTL2, LANCL2, LARS2, LDHD, LGI2, LHX2, LIMCH1, LIN7A, LINGO4, LMF1,
LMNB1, LMTK1, LMX1B, LOC102724560, LONP1, LPCAT1, LPCAT3, LPIN1, LPIN2, LRIG1, LRRC20, LRRC26, LRRC36, LRRC37A2, LRRC4C, LRRC51, LUZP2, LYNX1, MACIR, MACROD1, MAF, MAFB, MAGEA1, MAGEA10, MAGEA4,
MAGEA8, MAGEC1, MALRD1, MAML3, MAN2A2, MANEAL, MAOA, MAP1B, MAPK8IP1, MAPK8IP2, MAPK9, MAPT, MARCHF2, MARCKSL1, MAT1A, MATN1, MAZ, MBOAT2, MCCC1, MCCC2, MCF2L, MCM6, MCM7, MDC1, MED28,
MED29, METTL16, MFAP3L, MFSD11, MIGA2, MIMS2, MKI67, MLEC, MLH1, MLPH, MMEL1, MMP1, MMP12, MOCOS, MOGAT2, MORF4L2, MORN1, MPC2, MPDU1, MPND, MPP2, MPP3, MPV17L, MRM3, MRPL18,
MRPL30, MRPL49, MRPS27, MRPS33, MRPS35, MSL3B, MT1G, MTARC1, MTCL2, MTERF4, MTFR1, MTHFD1, MTHFD2, MTHFR, MTMR12, MUTYH, MXD3, MXD4, MXRA8, MYBPC1, MYH14, MYL5, MYLIP, MYO15B, MYO6,
MYRIP, NAAA, NACC2, NADK, NAGA, NAIP, NANOS3, NAP1L2, NBEA, NBPF11, NBPF12, NCAPD2, NCAPD3, NCAPH, NCOA1, NCOA2, NDRG2, NDRG3, NDUFAF6, NDUFB4, NDUFS2, NEBL, NECAB3, NECAP1, NEIL2,
NEK2, NEK8, NEO1, NETO1, NEU4, NEURL1B, NFIX, NGEF, NHERF2, NIPSNAP1, NIPSNAP2, NIPSNAP3A, NKD1, NKX3-1, NLGN3, NLRP11, NLRP2, NLRP4, NME1, NME5, NOTCH2NLC, NOX5, NPEPPS, NPR2, NPRL2,
NPTXR, NQO2, NRARP, NRDE2, NREP, NRN1, NRSN2, NSF, NT5C2, NT5DC1, NT5M, NUDT16, NUDT19, NUDT8, NUP210, NUP93, NUPR1, NUSAP1, NVL, NXF2, NXF2B, NXPH4, OAZ3, OLFM1, OMA1,
OPLAH, OR5B2, OR8G5, ORC6, OSBP, OSBPL5, P4HTM, PABIR1, PABPC1, PACSIN2, PAICS, PAIP2B, PAK4, PARP1, PARP2, PBK, PCBD2, PCCB, PCDH20, PCDHB14, PCDHB3, PCDHB5, PCDHB8, PCDHGA5, PCDHGA8,
PCDHGB1, PCGF3, PCK2, PCNX2, PCSK4, PCSK6, PDE10A, PDE9A, PDHB, PDIA5, PDK2, PDK3, PDXDC1, PEBP1, PECR, PEX10, PFKFB2, PGC, PGLYRP2, PHAF1, PHF12, PHF8, PHGDH, PHKB, PHYH,
PI4KA, PIDD1, PIERCE1, PIGM, PIGP, PIK3C2B, PIK3R3, PIKFYVE, PIMREG, PIR, PITPNA, PKD1, PKDCC, PKIB, PKN1, PLA1A, PLA2G2A, PLA2G4F, PLA2G6, PLCXD1, PLEKHA6, PLEKHH1, PLEKHH3, PLK1, PLPP1,
PLPP5, PLPP6, PLPPR2, PM20D1, PMEL, PMPCB, PMS2, PMVK, PNPLA7, PNPO, PODXL, PODXL2, POLE, POMK, POT1, POU4F1, PPFIA3, PPFIBP2, PPM1D, PPM1H, PPP1R15B, PPP1R9A, PPP2R2C, PPP3CA, PRAC1,
PRAC2, PRC1, PRDX2, PRDX3, PRKACB, PRKD1, PRPF38A, PRPS1L1, PRR15L, PRR36, PSAT1, PSKH1, PSMC3IP, PSPC1, PSRC1, PTCH1, PTCH2, PTGES3, PTGFR, PTP4A3, PTPDC1, PTPN18, PTPRJ, PTPRR, PTPRS,
PTRHD1, PWWP3A, PYCR1, PYCR3, RAB17, RAB24, RAB3A, RAB3B, RAB40B, RAB6B, RACGAP1, RAD51C, RAD54L, RALGPS1, RALYL, RAMP1, RASEF, RASSF3, RBBP4, RBM23, RBM24, RBMX, RDH11, RDM1, RECQL4,
REEP6, REPIN1, REPS2, RETREG1, REXO5, RFPL2, RFX6, RHBDD3, RHOV, RHPN1, RIMKLA, RIMS1, RIMS3, RIT2, RLN1, RMND5B, RNASE3, RNF103, RNF11, RNF130, RNF187, RNF24, RNF41, RNFT2, ROGDI,
RORC, RPL22L1, RPS6KA6, RPS6KL1, RRAGD, RRM1, RTKN2, RTL6, RTN1, RTN3, RTN4RL2, RWDD2A, RXRA, RYR2, SACK1D, SAMD13, SAMD15, SAMHD1, SAPCD2, SAR1B, SARAF, SCAMP5, SCARB2, SCMH1, SCML2,
SDSL, SEC11C, SEC22C, SEC23B, SEL1L3, SELENBP1, SELENOK, SELENOM, SELENOP, SEMA4A, SEMA6A, SEPTIN3, SEPTIN6, SERINC5, SERP1, SETD5, SETMAR, SEZ6, SEZ6L2, SFPQ, SFXN2, SGSH, SH3GLB2, SHC2, SHMT1,
SHMT2, SHROOM3, SIAE, SIDT2, SKA1, SLC11A2, SLC12A7, SLC16A10, SLC16A6, SLC19A2, SLC22A10, SLC22A17, SLC22A2, SLC22A23, SLC22A3, SLC22A31, SLC23A1, SLC25A15, SLC25A16, SLC25A23, SLC25A33, SLC25A4, SLC25A42, SLC25A45, SLC26A1,
SLC26A11, SLC27A5, SLC2A11, SLC30A4, SLC31A1, SLC33A1, SLC34A3, SLC35A5, SLC35E2B, SLC35G1, SLC35G6, SLC37A4, SLC39A4, SLC43A1, SLC43A2, SLC44A4, SLC45A3, SLC46A1, SLC49A3, SLC5A6, SLC6A9, SLC7A2, SLC9A2, SLCO4A1, SLITRK3,
SMAD6, SMAD9, SMC1A, SMCO4, SMDT1, SMIM14, SMIM45, SMKR1, SMPDL3B, SNAP29, SNRPN, SNTA1, SNX22, SOAT1, SOCS4, SORBS1, SORD, SOWAHB, SOX8, SP8, SPAG5, SPATA13, SPATA20, SPATA2L, SPC24,
SPC25, SPDEF, SPECC1L, SPIDR, SPIRE2, SPOCK2, SPON2, SPOP, SPTBN5, SRD5A3, SRPRB, SRSF3, SRSF8, SSTR5, ST3GAL1, ST6GALNAC1, STARD10, STEAP1, STEAP2, STIL, STIP1, STK32C, STK33, STK36, STK39,
STK40, STRADB, STRBP, STS, STX3, STYXL2, SUGP2, SUOX, SURF1, SVIP, SYBU, SYCE3, SYNE4, SYNGR1, SYNGR2, SYNM, SYT7, TACC3, TADA2A, TADA2B, TAF6L, TAF7, TAFA4, TARS3, TBC1D10C,
TBC1D24, TBC1D30, TBC1D3L, TBCD, TBL1X, TBX1, TBX10, TBX15, TBX3, TBXAS1, TCF25, TCP1, TCTN1, TEDC1, TERF2IP, TESC, TESMIN, TET3, TFF1, TFPI, TGM3, THEM4, THEM6, TICRR, TIGD1,
TIMELESS, TIMP2, TKFC, TLCD4, TLCD5, TLE2, TLE3, TM7SF2, TMEM106C, TMEM125, TMEM129, TMEM140, TMEM144, TMEM175, TMEM184A, TMEM187, TMEM254, TMEM268, TMEM45B, TMEM59L, TMEM87A, TMEM8B, TMEM9, TMEM97, TMPO,
TMPRSS13, TMPRSS2, TMPRSS4, TMPRSS6, TMSB15B, TMT1A, TMTC4, TMX2, TMX4, TNFSF13, TNRC6C, TOM1L2, TOMM20, TONSL, TOX4, TP53INP1, TP53INP2, TPD52, TPX2, TREX1, TRIM36, TRIM4, TRIM68, TRIM69, TRMU,
TROAP, TRPM2, TRPM8, TRPV6, TSC1, TSC2, TSHZ1, TSPAN13, TSPAN33, TSPYL2, TSPYL4, TTC39A, TTLL1, TTR, TTYH2, TUB, TUBB4A, TXLNA, TXNRD2, TYW1, UAP1, UAP1L1, UBB, UBE2C, UBE2D4,
UBE2O, UBE2T, UBR7, UBXN8, UGT2B28, UGT2B4, ULK3, UMODL1, UNC119B, UNC13B, UNC5A, UNKL, UQCRC2, USP13, USP18, USP54, UVSSA, VCX, VCY1B, VHL, VIPR1, VPS35L, VSIG10L, VSIG2, VWF,
WASF3, WDR62, WDR73, WDR90, WEE1, WHRN, WNK2, WNT10B, WSB2, XAGE1A, XPOT, XYLB, YIPF6, YPEL2, ZBBX, ZBED3, ZBTB16, ZBTB37, ZBTB42, ZBTB7B, ZC3HAV1, ZCCHC2, ZCCHC24, ZDHHC11, ZDHHC23,
ZDHHC4, ZFTRAF1, ZG16B, ZIC2, ZIM2, ZKSCAN2, ZNF124, ZNF232, ZNF275, ZNF287, ZNF3, ZNF32, ZNF419, ZNF467, ZNF497, ZNF586, ZNF592, ZNF613, ZNF648, ZNF664, ZNF746, ZNF747, ZNF75D, ZNF772, ZNF778,
ZNF782, ZNF844, ZNF862, ZP3, ZSCAN2, ZSCAN22, ZWINT

Down-regulated or lower (660):
THSD4, NRBP2, TACR2, ATF6B, TPM4, AVPI1, ALS2CL, NNT, SDC4, TRIO, RASSF3, BACE2, NDFIP2, SLC38A1, CEP15, TJP2, NOCT, CRIM1, MVP, DSTN, CERS6, UCHL3, IKBKE, AJUBA, XPR1,
PLPBP, PXMP4, CCDC9B, MCL1, ERC1, RFTN1, CACNB1, TMEM40, CHRNB1, MRPS10, SLC35D1, EGFR, CCND2, GBE1, PLAGL1, ZPR1, MICA, DYNLT1, CD82, MCC, NINL, MFF, APP, AKR1B10, ERLIN1,
PDE7A, PNMA1, KLK6, HAS3, CAV1, TFDP1, BHLHE40, ANTXR1, CAPN2, INSYN2B, PALM2AKAP2, CRYBG2, ZNF469, PKN1, FAT2, PLK2, RBFOX2, SLC14A1, GNAL, UGT1A6, RUNX2, SH3TC2, GNE, SIX1, ADH5,
NBAS, CHST11, PRSS23, MFSD6, ERICH1, RALB, VOPP1, EPAS1, C2CD2, PISD, DEF6, ANKRD65, DUSP11, GJB4, SQOR, MAST4, LRIG3, ADAM17, PRKCH, SOD2, BMP2, KDSR, MYL12B, ZNF311, LAPTM4B,
CAP1, INPP1, ETV6, TICAM1, DPYSL3, KPNA7, STAC, SLC20A1, SH2D5, KRABD1, GLRX, PCDH7, FAM110C, NLRP1, CD44, COXFA4L3, PRSS21, MAPKBP1, PTGR1, GSTO2, RAB38, MCAM, NAGS, FOXQ1, SERTAD2,
FGFBP1, NCOA3, PIAS3, TMEM63A, CLPTM1, FBN2, NIPAL3, SLC2A9, RIN2, TXN2, KLF13, NAV1, MEAK7, ASAP2, CDCA7, ATF6, ERRFI1, KCNB2, AOX1, TTLL11, SOX9, JAG1, PDE4DIP, CD55, HTATIP2,
TBC1D8, SH3RF2, SGK1, HOXB4, DUOXA1, KIAA0040, PLEKHA2, ARHGEF2, DKK1, MPG, ENC1, DOK7, PHLDA1, ADHFE1, HOXA1, TBC1D2, MAP4K4, PPP3CA, IGFBP4, VGLL1, KCNK6, DOCK5, SGCE, STARD13, MMP28,
GIMAP8, MYOF, NRG1, OXSR1, DSPP, EBNA1BP2, CTSC, ERMP1, STAM, TGFA, PFKP, UBXN2A, PDIA6, MYO1E, COL16A1, ELOA, AFAP1, AIFM2, MOB3B, TRANK1, CYTH3, STAMBP, LMBR1, TOB1, LAMA4,
COL12A1, RBMS2, SPTBN1, DUSP5, C1QTNF6, SPATS2L, SRPX2, CPA4, CDC50B, ESYT2, SLC6A6, SMYD2, NOL7, GSN, CAVIN3, YWHAZ, RAB31, MYL12A, MYCBP2, ADGRF1, DUSP14, ANXA5, NSG1, PTGFRN, IGFBP7,
EZR, SMARCC1, ARHGEF7, HMGN4, HTR7, AGFG1, LYN, LDHA, GSDMD, SLC9B2, SPRR2A, SAMD4A, MAP10, EXT2, AFAP1L2, PLEKHG1, FHL2, HLA-G, MSN, SLC16A1, PDCD1LG2, PTK2, CCT4, MARCKS, SMIM3,
TFAP2A, EXT1, SPRR2D, PARVA, KANK1, ABLIM1, MXRA7, HTR1B, KAZN, KCNK1, GANC, DRAM2, GPR87, ARHGEF28, SCD, NPC2, SOWAHC, GRHL3, EPB41L2, TANC2, COL27A1, IRS1, SERPINB7, POLH, VWA5A,
KDM5B, SERPINB13, GRAMD2A, CNN3, CEACAM6, GLUL, GLRB, PCYOX1, IFNGR2, PITRM1, DCBLD2, RUNX1, PFN2, VAMP3, CDCP1, CEMIP2, NAT8, HMCES, TSPAN5, EFEMP2, MAPK13, SPINK6, C1orf116, GPR176, RARG,
FKBP5, TMEM265, TLR4, ARHGAP25, SH3KBP1, NR1D1, HOXB7, TAGLN3, MYO10, PLAUR, ETS2, EHD4, TM7SF3, MEST, CCNYL1, TM4SF1, PRPF38B, LGALS3, AMOTL2, THBD, CALCOCO1, PDGFC, LATS2, MST1R, BIN3,
HLA-E, C22orf23, CORO1C, RRAS2, PYGL, SALL3, RTTN, SLC25A43, NTM, NOTCH2, ALDH1A3, ARPC3, SPTAN1, TGFBR2, TGOLN2, HOXD1, CDKN2B, SDR42E1, TMEM50A, PRNP, NPTN, OPTN, CTDSPL, TRAF3IP2, STN1,
F11R, USP32, MGLL, GCLC, PTPRK, ANKS1A, PAFAH2, SLC31A2, BICC1, PDLIM1, CD58, HLA-DOB, GPSM3, NIBAN1, TGIF1, CHST15, COL7A1, YBX3, AXL, UXS1, TCF20, SPRY4, DYRK3, MLLT11, ANXA4,
PPP1R3C, CA10, RTKN, METAP1, ENTPD3, TMBIM1, KIF13A, ETS1, ARSJ, EFEMP1, SIPA1L1, NUP37, TRAK1, DPEP2, ERICH5, ALDH1A1, ITM2B, SOX7, AREG, TSPAN1, TSPAN2, CXorf38, PNLIPRP3, SLC38A9, TUSC3,
ACVR1, LHX1, FRMD4A, UQCC1, NR0B1, PPP1R14C, YPEL5, COL4A6, CASP4, PRKAB2, IFFO2, KIF3C, TTC7A, MATN2, PTGER4, FYN, MSMO1, NBPF20, DGKA, SNX7, SRGAP1, CDK18, MAGEH1, ADAM8, UBA2,
KLF7, STAT6, PTPRE, CLASP1, TP63, COL22A1, LPCAT4, AHNAK2, SYNE3, PLEKHG5, NBDY, SLC20A2, UBE2G2, SYT1, IGF2, SPINK7, LTBP3, LRP8, FOSL2, EIF3C, TRIP12, ABCC3, ARHGEF3, PTPN14, SH3PXD2A,
PPIC, TRIP10, MKNK1, SEPTIN8, SORL1, RABGEF1, AP3S1, HBEGF, WWTR1, FLRT2, SNX24, RTN4, CRYBG1, CBL, TNK1, SLC16A2, CLMP, SCRN1, HOOK2, CORO2B, XYLT1, EIF2B2, SLC16A5, LONP1, CMIP,
FOXE1, PNKD, CTNNA1, PLCD4, LAMA1, HEG1, OSMR, SNX33, GLRX3, IRF2BP2, AHNAK, OSBPL3, CTSL, APOL2, IRX2, ZNF185, TMEM43, CDYL, MYO5B, SERPINB5, KRTAP2-3, PACC1, TNFAIP3, GSDME, LUZP1,
IRS2, FAT4, ARL4C, PLXNA1, ALDH7A1, KLF8, SEC14L1, FAT1, WLS, DNMBP, ARPC2, PRR15, SERPINE2, HOXD9, CD24, SQLE, SNCA, LRRK1, ZFP36L2, LEPROT, ARHGEF40, IDS, DUSP7, IGF2BP2, QPCT,
SMURF2, KLF12, LDHB, C6orf132, EIF3D, ARHGAP40, MOB3C, PARD3, CMTM6, ACSF2, ANTXR2, HCAR3, ABHD17C, RNF144B, LPXN, GADD45A, RBM19, TFCP2, KRT18, PPP4R1, SVIL, PXDN, SSH1, EMP1, BFAR,
SERPINB8, DTX4, YWHAQ, TIPARP, BTRC, CLIP4, GPX7, ANO6, LOC102724428, SACK1G, KLF6, SRGAP2, FMNL3, FGF11, HES2, MFSD2A, TMSB4X, GPR161, PCOLCE2, TNFRSF21, IRF6, NHSL1, NCEH1, KRT76, FLNB,
UBC, SH3GLB1, KCNJ15, RAP1GDS1, CA12, AMOTL1, VLDLR, GPRC5A, AMIGO2, PTPN1, BCAR3, SP140L, LZTS1, ANXA2, TCP11L1, PKP2, EPHA1, CD59, SNCG, SPARC, PPY, PALLD, PLAT, IL4R, SRFBP1,
PLCH2, KRT83, LHFPL2, EXOC6B, PPL, MREG, STK17A, DAXX, PVR, PADI1, RAP2B, CUL9, MICAL2, FERMT1, STK24, IL1B, FSTL1, OAT, AHDC1, S100A13, PMP22, NPAS2, MKRN1, EXOC2, SMAD3,
IGSF3, HLA-A, PKP1, JAK1, FST, HOXB3, DCTN5, PERP, HOXD13, WNT5B, STAT4, CORO1A, STK32B, ACTN1, CTNNB1, SLFN13, TAC4, SLC2A3, KIRREL1, CA2, PLK3, LAMB1, PAMR1, OSBPL10, RAPGEF3,
AKR1C1, ANXA10, KRT9, PTAFR, XDH, RAB3GAP1, SCD5, LURAP1L, PLIN2, PTHLH
